Organism: Homo sapiens
Source: Enrichr library LINCS L1000 Chem Pert
Set type: genes differentially expressed after treatment with a drug or compound
Resource: https://clue.io/

Up-regulated or higher (77):
CACNA2D2, PTPN1, CPOX, ZNF839, XK, ZZEF1, AHCYL2, ZP2, ALOX5AP, GPRASP3, AP2S1, ZYX, TPI1, GFPT2, CDK17, ATG12, DLEC1, LMO4, HDAC6, ALX3, KIF5C, ZNRF4, IMPG1, CAT, H3C11,
ZNF84, IFT81, DMWD, DYRK2, FAM171A1, ARHGAP25, DTNB, CHST3, CA4, KNL1, HAVCR1, APAF1, PRPF18, ATP2A3, CPNE6, DTNA, NPRL2, ZSCAN18, BMP7, GOSR1, TBC1D1, ZNF93, ATP2B3, EFNA5, POLR1HASP,
ASAP2, ZRSR2, ZNF443, ARF4, ITGA2B, BMP3, ZPBP, ZSCAN5A, ZSCAN12, NUP160, UBE2C, LINC01565, NCAPD3, CEP104, EIF2B3, WASHC3, BCR, CTBP2, ZNHIT1, CDX1, TAF1A, ALDH3A1, APLNR, BAX, AACS,
SGF29, ZSCAN16

Down-regulated or lower (130):
- IDH3G (isocitrate dehydrogenase (NAD(+)) 3 non-catalytic subunit gamma)
- PRCP (prolylcarboxypeptidase)
- CHML (CHM like Rab escort protein)
- ASAH1 (N-acylsphingosine amidohydrolase 1)
- CDC14B (cell division cycle 14B)
- CNOT4 (CCR4-NOT transcription complex subunit 4)
- ABCE1 (ATP binding cassette subfamily E member 1)
- CENPC (centromere protein C)
- LSR (lipolysis stimulated lipoprotein receptor)
- AKTIP (AKT interacting protein)
- AKT1 (AKT serine/threonine kinase 1)
- ENPP1 (ectonucleotide pyrophosphatase/phosphodiesterase 1)
- APC (APC regulator of Wnt signaling pathway)
- STIMATE (STIM activating enhancer)
- POU3F2 (POU class 3 homeobox 2)
- RPL18 (ribosomal protein L18)
- CLTCL1 (clathrin heavy chain like 1)
- PSMD9 (proteasome 26S subunit, non-ATPase 9)
- XBP1 (X-box binding protein 1)
- TIPARP (TCDD inducible poly(ADP-ribose) polymerase)
- BORA (BORA aurora kinase A activator)
- SLC30A10 (solute carrier family 30 member 10)
- LRRC41 (leucine rich repeat containing 41)
- NAV2 (neuron navigator 2)
- ZNF813 (zinc finger protein 813)
- FOLH1 (folate hydrolase 1)
- DCAF11 (DDB1 and CUL4 associated factor 11)
- GGA2 (golgi associated, gamma adaptin ear containing, ARF binding protein 2)
- BTNL2 (butyrophilin like 2)
- FLJ42627 (uncharacterized LOC645644)
- CTRL (chymotrypsin like)
- KRT14 (keratin 14)
- LOC647070
- C11orf71 (chromosome 11 open reading frame 71)
- CHRNA4 (cholinergic receptor nicotinic alpha 4 subunit)
- SNCA (synuclein alpha)
- TMEM230 (transmembrane protein 230)
- DNAH3 (dynein axonemal heavy chain 3)
- GPLD1 (glycosylphosphatidylinositol specific phospholipase D1)
- FMO2 (flavin containing dimethylaniline monoxygenase 2)
- APMAP (adipocyte plasma membrane associated protein)
- TM9SF3 (transmembrane 9 superfamily member 3)
- SPAG7 (sperm associated antigen 7)
- CYP4B1 (cytochrome P450 family 4 subfamily B member 1)
- BRD3OS (BRD3 opposite strand)
- TGFBR2 (transforming growth factor beta receptor 2)
- DCK (deoxycytidine kinase)
- MUC1 (mucin 1, cell surface associated)
- PYY (peptide YY)
- TP53BP1 (tumor protein p53 binding protein 1)
- CCDC59 (coiled-coil domain containing 59)
- FASTKD1 (FASTK mitochondrial RNA regulator 1)
- CCNC (cyclin C)
- ERAL1 (Era like 12S mitochondrial rRNA chaperone 1)
- CLEC5A (C-type lectin domain containing 5A)
- CYSLTR2 (cysteinyl leukotriene receptor 2)
- DUSP3 (dual specificity phosphatase 3)
- DGCR8 (DGCR8 microprocessor complex subunit)
- ACOX1 (acyl-CoA oxidase 1)
- CALM1 (calmodulin 1)
- BLK (BLK proto-oncogene, Src family tyrosine kinase)
- IL17RC (interleukin 17 receptor C)
- NUS1P3 (NUS1 pseudogene 3)
- ANO10 (anoctamin 10)
- INF2 (inverted formin 2)
- NOTCH1 (notch receptor 1)
- CTDP1 (CTD phosphatase 1)
- GABRB3 (gamma-aminobutyric acid type A receptor subunit beta3)
- NCK2 (NCK adaptor protein 2)
- DDX3X (DEAD-box helicase 3 X-linked)
- IL1A (interleukin 1 alpha)
- CREBBP (CREB binding lysine acetyltransferase)
- CLEC16A (C-type lectin domain containing 16A)
- CRYBB1 (crystallin beta B1)
- REX1BD (required for excision 1-B domain containing)
- DYRK2 (dual specificity tyrosine phosphorylation regulated kinase 2)
- IQGAP1 (IQ motif containing GTPase activating protein 1)
- POP4 (POP4 ribonuclease P/MRP subunit)
- CEP97 (centrosomal protein 97)
- TMED10 (transmembrane p24 trafficking protein 10)
- ACADL (acyl-CoA dehydrogenase long chain)
- HRH3 (histamine receptor H3)
- COCH (cochlin)
- CCDC30 (coiled-coil domain containing 30)
- CDKL3 (cyclin dependent kinase like 3)
- SERPINB3 (serpin family B member 3)
- DHX9 (DExH-box helicase 9)
- KDELR2 (KDEL endoplasmic reticulum protein retention receptor 2)
- STAMBP (STAM binding protein)
- CD58 (CD58 molecule)
- TCERG1 (transcription elongation regulator 1)
- FZD9 (frizzled class receptor 9)
- GAPDH (glyceraldehyde-3-phosphate dehydrogenase)
- SLC38A6 (solute carrier family 38 member 6)
- MYL9 (myosin light chain 9)
- ARL4D (ARF like GTPase 4D)
- NR3C1 (nuclear receptor subfamily 3 group C member 1)
- ITM2B (integral membrane protein 2B)
- MAPKAPK2 (MAPK activated protein kinase 2)
- CDKN2D (cyclin dependent kinase inhibitor 2D)
- CCDC91 (coiled-coil domain containing 91)
- RBM15B (RNA binding motif protein 15B)
- PPIA (peptidylprolyl isomerase A)
- RECK (reversion inducing cysteine rich protein with kazal motifs)
- CES3 (carboxylesterase 3)
- CALR (calreticulin)
- ARID5B (AT-rich interaction domain 5B)
- IL27RA (interleukin 27 receptor subunit alpha)
- CTDSP1 (CTD small phosphatase 1)
- CDK16 (cyclin dependent kinase 16)
- PPFIBP2 (PPFIB scaffold protein 2)
- PRR5 (proline rich 5)
- MYO10 (myosin X)
- GUCY1A2 (guanylate cyclase 1 soluble subunit alpha 2)
- RPA1 (replication protein A1)
- WASF3 (WASP family member 3)
- HLA-DRA (major histocompatibility complex, class II, DR alpha)
- CAMLG (calcium modulating ligand)
- ATXN10 (ataxin 10)
- DNAJC9 (DnaJ heat shock protein family (Hsp40) member C9)
- ASB6 (ankyrin repeat and SOCS box containing 6)
- ADSL (adenylosuccinate lyase)
- ATP8B4 (ATPase phospholipid transporting 8B4 (putative))
- BAZ2A (bromodomain adjacent to zinc finger domain 2A)
- ATP6V0A1 (ATPase H+ transporting V0 subunit a1)
- APOOL (apolipoprotein O like)
- BRWD1 (bromodomain and WD repeat domain containing 1)
- COL10A1 (collagen type X alpha 1 chain)
- ZBTB3 (zinc finger and BTB domain containing 3)
- CALCRL (calcitonin receptor like receptor)

Gene set: CPC004 HA1E 24H-nocodazole-10.0
